Set: CPC006 PL21 6H-BRD-K89692698-160.0
Species: Homo sapiens
Database: Enrichr library LINCS L1000 Chem Pert
Set type: genes differentially expressed after treatment with a drug or compound
Resource: https://clue.io/

Up-regulated or higher (90):
- AAK1 (AP2 associated kinase 1)
- ABCC6 (ATP binding cassette subfamily C member 6)
- ABCC8 (ATP binding cassette subfamily C member 8)
- ACAD8 (acyl-CoA dehydrogenase family member 8)
- ADAM28 (ADAM metallopeptidase domain 28)
- ADCY9 (adenylate cyclase 9)
- ADH5 (alcohol dehydrogenase 5 (class III), chi polypeptide)
- AFF1 (ALF transcription elongation factor 1)
- AK2 (adenylate kinase 2)
- AP3S2 (adaptor related protein complex 3 subunit sigma 2)
- ARMC6 (armadillo repeat containing 6)
- ASRGL1 (asparaginase and isoaspartyl peptidase 1)
- C2CD5 (C2 calcium dependent domain containing 5)
- CA4 (carbonic anhydrase 4)
- CBLL1 (Cbl proto-oncogene like 1)
- CCKBR (cholecystokinin B receptor)
- CCNC (cyclin C)
- CCND2 (cyclin D2)
- CDH3 (cadherin 3)
- CELF2 (CUGBP Elav-like family member 2)
- CHML (CHM like Rab escort protein)
- CLCNKB (chloride voltage-gated channel Kb)
- CLEC4A (C-type lectin domain family 4 member A)
- CLN5 (CLN5 lysosomal BMP synthase)
- CLOCK (clock circadian regulator)
- CNOT1 (CCR4-NOT transcription complex subunit 1)
- CNOT8 (CCR4-NOT transcription complex subunit 8)
- COL4A3 (collagen type IV alpha 3 chain)
- CTRB2 (chymotrypsinogen B2)
- CYBB (cytochrome b-245 beta chain)
- CYP2E1 (cytochrome P450 family 2 subfamily E member 1)
- DHRS12 (dehydrogenase/reductase 12)
- DOCK6 (dedicator of cytokinesis 6)
- DSG2 (desmoglein 2)
- DUSP7 (dual specificity phosphatase 7)
- E2F4 (E2F transcription factor 4)
- FBXO21 (F-box protein 21)
- FBXO9 (F-box protein 9)
- GRID2 (glutamate ionotropic receptor delta type subunit 2)
- GTF2H2B (general transcription factor IIH subunit 2B (pseudogene))
- GYS1 (glycogen synthase 1)
- HEXB (hexosaminidase subunit beta)
- HTR3A (5-hydroxytryptamine receptor 3A)
- HUNK (hormonally up-regulated Neu-associated kinase)
- HUS1 (HUS1 checkpoint clamp component)
- IFNA2 (interferon alpha 2)
- IL15 (interleukin 15)
- IL6ST (interleukin 6 cytokine family signal transducer)
- INF2 (inverted formin 2)
- ITCH (itchy E3 ubiquitin protein ligase)
- KCND3 (potassium voltage-gated channel subfamily D member 3)
- KLHDC8A (kelch domain containing 8A)
- LAMC3 (laminin subunit gamma 3)
- LSM14A (LSM14A mRNA processing body assembly factor)
- MARS1 (methionyl-tRNA synthetase 1)
- NFIB (nuclear factor I B)
- NOTCH1 (notch receptor 1)
- NPRL3 (NPR3 like, GATOR1 complex subunit)
- NR0B1 (nuclear receptor subfamily 0 group B member 1)
- NR0B2 (nuclear receptor subfamily 0 group B member 2)
- NR4A3 (nuclear receptor subfamily 4 group A member 3)
- ODAD2 (outer dynein arm docking complex subunit 2)
- OGT (O-linked N-acetylglucosamine (GlcNAc) transferase)
- OR7A5 (olfactory receptor family 7 subfamily A member 5)
- PAGR1 (PAXIP1 associated glutamate rich protein 1)
- PDE4DIP (phosphodiesterase 4D interacting protein)
- PGGT1B (protein geranylgeranyltransferase type I subunit beta)
- PGM5 (phosphoglucomutase 5)
- PIP (prolactin induced protein)
- PIP4K2A (phosphatidylinositol-5-phosphate 4-kinase type 2 alpha)
- PODNL1 (podocan like 1)
- PPFIBP2 (PPFIB scaffold protein 2)
- PPIA (peptidylprolyl isomerase A)
- PPP1R14B (protein phosphatase 1 regulatory inhibitor subunit 14B)
- PPP2R5D (protein phosphatase 2 regulatory subunit B'delta)
- PRKX (protein kinase cAMP-dependent X-linked catalytic subunit)
- PTPRJ (protein tyrosine phosphatase receptor type J)
- RAD50 (RAD50 double strand break repair protein)
- RASA1 (RAS p21 protein activator 1)
- SEC61A2 (SEC61 translocon subunit alpha 2)
- SHB (SH2 domain containing adaptor protein B)
- SIGLEC8 (sialic acid binding Ig like lectin 8)
- SLC27A3 (solute carrier family 27 member 3)
- SNHG20 (small nucleolar RNA host gene 20)
- SOS2 (SOS Ras/Rho guanine nucleotide exchange factor 2)
- SPAG4 (sperm associated antigen 4)
- TAF1A (TATA-box binding protein associated factor, RNA polymerase I subunit A)
- TEF (TEF transcription factor, PAR bZIP family member)
- TRIB3 (tribbles pseudokinase 3)
- TRIM13 (tripartite motif containing 13)

Down-regulated or lower (42):
ADGRE5, AP1M2, ARHGAP25, ARHGAP28, ATXN2L, BSPRY, BTC, C1orf54, C3AR1, C3orf18, C9, CALM1, CCND3, CLN8, CNOT6, CNPY3, COG7, CREBBP, CRIPT, DNAJC15, DOCK1, DOCK5, EAF2, EML3, HCG4B,
HSPA1A, IGHM, KIF20A, NCK2, NMT1, NREP, NTRK2, PDS5B, RB1, RPP38, STK10, TCP10L3, USP22, ZNF821, ZNF83, ZNF839, ZNF84
